Organism: Homo sapiens
Source: Harmonizome dataset LINCS L1000 CMAP Signatures of Differentially Expressed Genes for Small Molecules
Set type: small molecule perturbation
Association: gene-small molecule associations by differential expression of gene following small molecule perturbation
Measurement: gene expression by L1000 assay

Increased expression (124):
NRCAM, CDKN1A, EGR1, C1QA, SFN, DDIT4, ST18, IER2, TRIB1, CHI3L1, GNA15, PSMD2, FTH1, PLTP, TMSB15A, DUSP6, KLF4, CCN1, GBP1, IRF1, BMP2, KCNJ2, NR4A2, CADM1, SERPINE1,
ZFP36, PECAM1, CEBPB, CXCL9, PTN, RAB31, NEFH, ETS2, RGS1, BTG2, PHLDA2, XIST, SPRY1, ATP1A2, ZNF423, CPE, ITGA3, EGFR, TCEAL2, SSPN, GADD45A, SCPEP1, EPHB2, MECOM, CD163,
MCCC1, JUN, FCGBP, BHLHE41, PDE4B, NAV2, CXCL11, CXCR4, DKK3, GGH, IDO1, DUSP2, CD93, NCF2, NEBL, FOSB, HLA-DPA1, DUSP5, CHAC1, PRKCI, CXCL10, PRUNE2, IER5, ITM2A, ICAM2,
ATF3, RGCC, TNFAIP3, NR2F1, MEIS2, SOX2, ANOS1, RND3, EGFL6, STS, MAFF, GADD45B, 1060P11.3, VWF, SOX9, PPP1R15A, SIK1, CAV1, GAS6, JUNB, WARS1, HPSE, G0S2, ACKR3, PIK3CA,
GUCY1B1, ANGPT2, FOSL1, ZFP36L1, H2BC5, HBEGF, NR4A1, LAMP3, GSDME, IER3, WLS, GJA1, SGK1, CCN2, LMO3, SOD2, SAT1, FOS, ADM, COL13A1, PLAU, SNAI2, DUSP1, CRABP1

Decreased expression (71):
- TACC3 (transforming acidic coiled-coil containing protein 3)
- GPRC5A (G protein-coupled receptor class C group 5 member A)
- NPY1R (neuropeptide Y receptor Y1)
- GSTA4 (glutathione S-transferase alpha 4)
- ABCC5 (ATP binding cassette subfamily C member 5)
- DDX3Y (DEAD-box helicase 3 Y-linked)
- TGFBR3 (transforming growth factor beta receptor 3)
- RPS26 (ribosomal protein S26)
- SEL1L3 (SEL1L family member 3)
- C2CD2 (C2 calcium dependent domain containing 2)
- MAGEA6 (MAGE family member A6)
- LAMP1 (lysosome associated membrane protein 1)
- INPP4B (inositol polyphosphate-4-phosphatase type II B)
- PRAME (PRAME nuclear receptor transcriptional regulator)
- ARL6IP1 (ARL6 interacting reticulophagy regulator 1)
- TOR1AIP1 (torsin 1A interacting protein 1)
- DEFB1 (defensin beta 1)
- RNASE3 (ribonuclease A family member 3)
- ARL6IP5 (ARF like GTPase 6 interacting protein 5)
- NR2F2 (nuclear receptor subfamily 2 group F member 2)
- CRIP1 (cysteine rich protein 1)
- DCP2 (decapping mRNA 2)
- DCK (deoxycytidine kinase)
- ATP6V0E2 (ATPase H+ transporting V0 subunit e2)
- MX2 (MX dynamin like GTPase 2)
- PROM1 (prominin 1)
- ANK3 (ankyrin 3)
- MAMLD1 (mastermind like domain containing 1)
- SLC39A6 (solute carrier family 39 member 6)
- UGCG (UDP-glucose ceramide glucosyltransferase)
- ATXN1 (ataxin 1)
- FASTKD5 (FASTK mitochondrial RNA regulator 5)
- SERPINA3 (serpin family A member 3)
- ADO (2-aminoethanethiol dioxygenase)
- IKZF1 (IKAROS family zinc finger 1)
- ADGRG6 (adhesion G protein-coupled receptor G6)
- MGP (matrix Gla protein)
- ADRA2A (adrenoceptor alpha 2A)
- LYST (lysosomal trafficking regulator)
- BASP1 (brain abundant membrane attached signal protein 1)
- LYZ (lysozyme)
- TPX2 (TPX2 microtubule nucleation factor)
- CCL19 (C-C motif chemokine ligand 19)
- HOXC10 (homeobox C10)
- AKAP7 (A-kinase anchoring protein 7)
- HOXC6 (homeobox C6)
- MAP3K1 (mitogen-activated protein kinase kinase kinase 1)
- MAGEA12 (MAGE family member A12)
- TLCD3A (TLC domain containing 3A)
- RNASET2 (ribonuclease T2)
- NRIP1 (nuclear receptor interacting protein 1)
- SCAND1 (SCAN domain containing 1)
- TLR4 (toll like receptor 4)
- CTSG (cathepsin G)
- CDH2 (cadherin 2)
- GLS (glutaminase)
- RNASE2 (ribonuclease A family member 2)
- SORL1 (sortilin related receptor 1)
- SH3YL1 (SH3 and SYLF domain containing 1)
- CASP2 (caspase 2)
- IL6ST (interleukin 6 cytokine family signal transducer)
- S100P (S100 calcium binding protein P)
- TMED2 (transmembrane p24 trafficking protein 2)
- ZNF586 (zinc finger protein 586)
- SACS (sacsin molecular chaperone)
- LIMCH1 (LIM and calponin homology domains 1)
- TFPI (tissue factor pathway inhibitor)
- TCN1 (transcobalamin 1)
- TGFBR2 (transforming growth factor beta receptor 2)
- PECR (peroxisomal trans-2-enoyl-CoA reductase)
- SIAH2 (siah E3 ubiquitin protein ligase 2)

Gene set: BRD-K28916077_-666_HEPG2_6.0_h_10.0_um
